# CPC013 MCF7 24H-hy-50940-10.0

Organism: Homo sapiens
Source: Enrichr library LINCS L1000 Chem Pert
Set type: genes differentially expressed after treatment with a drug or compound
Resource: https://clue.io/

Up-regulated or higher (147):
- ABCF2 (ATP binding cassette subfamily F member 2)
- ADCY9 (adenylate cyclase 9)
- AGER (advanced glycosylation end-product specific receptor)
- AHCYL2 (adenosylhomocysteinase like 2)
- AKAP9 (A-kinase anchoring protein 9)
- ANAPC5 (anaphase promoting complex subunit 5)
- ANGPT2 (angiopoietin 2)
- AP2B1 (adaptor related protein complex 2 subunit beta 1)
- APOA1 (apolipoprotein A1)
- APOOL (apolipoprotein O like)
- ARHGAP19 (Rho GTPase activating protein 19)
- ARHGAP22 (Rho GTPase activating protein 22)
- ASAP2 (ArfGAP with SH3 domain, ankyrin repeat and PH domain 2)
- ATN1 (atrophin 1)
- ATP6V0A2 (ATPase H+ transporting V0 subunit a2)
- ATP8B2 (ATPase phospholipid transporting 8B2)
- ATXN10 (ataxin 10)
- BBIP1 (BBSome interacting protein 1)
- BCL6 (BCL6 transcription repressor)
- BTD (biotinidase)
- CA5BP1 (carbonic anhydrase 5B pseudogene 1)
- CALU (calumenin)
- CARD8 (caspase recruitment domain family member 8)
- CCL17 (C-C motif chemokine ligand 17)
- CCND2 (cyclin D2)
- CDKN1C (cyclin dependent kinase inhibitor 1C)
- CHD8 (chromodomain helicase DNA binding protein 8)
- CILP (cartilage intermediate layer protein)
- CNPPD1 (cyclin Pas1/PHO80 domain containing 1)
- COCH (cochlin)
- COPS8 (COP9 signalosome subunit 8)
- CYP1A2 (cytochrome P450 family 1 subfamily A member 2)
- CYP2W1 (cytochrome P450 family 2 subfamily W member 1)
- DDAH1 (dimethylarginine dimethylaminohydrolase 1)
- DICER1 (dicer 1, ribonuclease III)
- DLGAP1 (DLG associated protein 1)
- DPT (dermatopontin)
- DTNA (dystrobrevin alpha)
- DTX2 (deltex E3 ubiquitin ligase 2)
- DYRK2 (dual specificity tyrosine phosphorylation regulated kinase 2)
- EID1 (EP300 interacting inhibitor of differentiation 1)
- ENTPD4 (ectonucleoside triphosphate diphosphohydrolase 4)
- F3 (coagulation factor III, tissue factor)
- GSTK1 (glutathione S-transferase kappa 1)
- GYG2 (glycogenin 2)
- HAB1
- HAVCR1 (hepatitis A virus cellular receptor 1)
- HAX1 (HCLS1 associated protein X-1)
- HBB (hemoglobin subunit beta)
- HBS1L (HBS1 like translational GTPase)
- HHLA1 (HHLA1 neighbor of OC90)
- HIC2 (HIC ZBTB transcriptional repressor 2)
- HSPA13 (heat shock protein family A (Hsp70) member 13)
- HTR3A (5-hydroxytryptamine receptor 3A)
- HUS1 (HUS1 checkpoint clamp component)
- ID4 (inhibitor of DNA binding 4)
- IDH2 (isocitrate dehydrogenase (NADP(+)) 2)
- IDH3G (isocitrate dehydrogenase (NAD(+)) 3 non-catalytic subunit gamma)
- IFNW1 (interferon omega 1)
- IFT122 (intraflagellar transport 122)
- IGF2R (insulin like growth factor 2 receptor)
- IGFALS (insulin like growth factor binding protein acid labile subunit)
- INPP5B (inositol polyphosphate-5-phosphatase B)
- IQCH (IQ motif containing H)
- KCND3 (potassium voltage-gated channel subfamily D member 3)
- KCNJ3 (potassium inwardly rectifying channel subfamily J member 3)
- KIF22 (kinesin family member 22)
- KLF1 (KLF transcription factor 1)
- KLK13 (kallikrein related peptidase 13)
- KNL1 (kinetochore scaffold 1)
- KRT5 (keratin 5)
- LIG3 (DNA ligase 3)
- LILRA6 (leukocyte immunoglobulin like receptor A6)
- LIMCH1 (LIM and calponin homology domains 1)
- LIMK2 (LIM domain kinase 2)
- LMF2 (lipase maturation factor 2)
- LOC145678
- LOX (lysyl oxidase)
- LRP3 (LDL receptor related protein 3)
- MAB21L1 (mab-21 like 1)
- MAP4K5 (mitogen-activated protein kinase kinase kinase kinase 5)
- MAPKBP1 (mitogen-activated protein kinase binding protein 1)
- MAPRE3 (microtubule associated protein RP/EB family member 3)
- MEIS3P1 (Meis homeobox 3 pseudogene 1)
- MPP3 (MAGUK p55 scaffold protein 3)
- MTCL1 (microtubule crosslinking factor 1)
- MVB12B (multivesicular body subunit 12B)
- NABP1 (nucleic acid binding protein 1)
- NEU2 (neuraminidase 2)
- NFIB (nuclear factor I B)
- NOP14-AS1 (NOP14 antisense RNA 1)
- NOS2 (nitric oxide synthase 2)
- NOX4 (NADPH oxidase 4)
- NPAS2 (neuronal PAS domain protein 2)
- NPHS1 (NPHS1 adhesion molecule, nephrin)
- NPR2 (natriuretic peptide receptor 2)
- NPR3 (natriuretic peptide receptor 3)
- NRP1 (neuropilin 1)
- NTRK2 (neurotrophic receptor tyrosine kinase 2)
- OGFOD1 (2-oxoglutarate and iron dependent oxygenase domain containing 1)
- PAH (phenylalanine hydroxylase)
- PATJ (PATJ crumbs cell polarity complex component)
- PKP3 (plakophilin 3)
- PLCE1 (phospholipase C epsilon 1)
- PNOC (prepronociceptin)
- POU3F2 (POU class 3 homeobox 2)
- PPAN (peter pan homolog)
- PPIB (peptidylprolyl isomerase B)
- PPID (peptidylprolyl isomerase D)
- PPP2R5D (protein phosphatase 2 regulatory subunit B'delta)
- PPP6R1 (protein phosphatase 6 regulatory subunit 1)
- PRDM5 (PR/SET domain 5)
- PRKG1 (protein kinase cGMP-dependent 1)
- PRPF18 (pre-mRNA processing factor 18)
- PTMA (prothymosin alpha)
- PTPRC (protein tyrosine phosphatase receptor type C)
- PUS7L (pseudouridine synthase 7 like)
- RAB3GAP2 (RAB3 GTPase activating non-catalytic protein subunit 2)
- RACGAP1 (Rac GTPase activating protein 1)
- RADX (RPA1 related single stranded DNA binding protein, X-linked)
- RASA1 (RAS p21 protein activator 1)
- RFX7 (regulatory factor X7)
- RPS16 (ribosomal protein S16)
- RTN3 (reticulon 3)
- SEC63 (SEC63 protein translocation regulator)
- SNHG20 (small nucleolar RNA host gene 20)
- SRCAP (Snf2 related CREBBP activator protein)
- SULT1E1 (sulfotransferase family 1E member 1)
- TAF1D (TATA-box binding protein associated factor, RNA polymerase I subunit D)
- TAF6 (TATA-box binding protein associated factor 6)
- TALDO1 (transaldolase 1)
- TBX10 (T-box transcription factor 10)
- TBXA2R (thromboxane A2 receptor)
- TCF12 (transcription factor 12)
- TEAD3 (TEA domain transcription factor 3)
- TGFB2 (transforming growth factor beta 2)
- TGM1 (transglutaminase 1)
- TGM2 (transglutaminase 2)
- TM4SF1 (transmembrane 4 L six family member 1)
- TMEM62 (transmembrane protein 62)
- TMPRSS3 (transmembrane serine protease 3)
- TP53AIP1 (tumor protein p53 regulated apoptosis inducing protein 1)
- UGCG (UDP-glucose ceramide glucosyltransferase)
- UQCRFS1 (ubiquinol-cytochrome c reductase, Rieske iron-sulfur polypeptide 1)
- ZFAND5 (zinc finger AN1-type containing 5)
- ZNF10 (zinc finger protein 10)
- ZNF512B (zinc finger protein 512B)

Down-regulated or lower (191):
ABCA5, ABCA6, ABCF1, ABCG1, ABHD6, ABLIM1, ACAT1, ACRV1, ADAM10, ADAMTSL3, ADCK2, AGRP, AIPL1, AJAP1, ALAD, ALDOC, ANKRD36BP2, ANKRD55, ANXA11, ANXA5, ARAP2, ARG2, ARHGAP25, ARHGAP28, ARHGAP32,
ARID5B, ARIH2, ARPC2, ARSL, ASB1, ASIC3, ASMT, ATG9A, ATP6V1D, ATP9A, ATXN10, ATXN7L1, AURKB, BAD, BASP1, BSPRY, BTG3, C1GALT1, C2CD2, C6orf62, C8A, CA12, CALCRL, CALM1, CAMKK2,
CAPNS1, CASP3, CAT, CCDC33, CCDC40, CCHCR1, CCL5, CCNL1, CCNT2, CD3G, CD4, CD84, CD86, CDC25B, CDK14, CENPC, CEP112, CEP83, CFAP410, CHD3, CHMP6, CISD1, CLCN7, CLK4, CNOT4,
CNTLN, COA1, COPB2, CPN1, CREB3L1, CREBZF, CRK, CST1, CTSD, CYSLTR1, DAXX, DCP1A, DDX19A, DECR1, DEGS1, DKK3, DNAI2, DNAJA3, DNAJC4, DNALI1, DNASE1L1, DSP, DUS1L, EDNRB, EEF1D,
EHMT1, ELF5, ELK4, EML3, ESRRA, ESS2, FAP, FBRS, FBXO11, FBXO46, FGF20, FGFR2, FKBPL, FOXA2, FOXN1, FTCD, GABARAP, GALNT2, GAPDH, GFI1B, GGA1, GGTLC2, GNPDA1, GOSR1, GPR161,
GPRC5B, GPX7, GRB10, GRK5, GSDMB, H2BC5, HADH, HADHB, HAND2, HEBP1, HFE, HIKESHI, HLA-DRA, HLF, HLTF, HMG20B, HOXD10, HROB, HSPH1, HTR3B, IARS2, ICAM3, IL1A, JADE2, JMJD6,
KAT6A, KIF14, KLHL21, MAP2K5, MELK, METRN, MNAT1, MYL9, NALF2, NGRN, NNT, NOP16, NREP, NUP93, NUSAP1, OXA1L, PAK6, PARP1, PHGDH, PLK1, POP4, PSMD2, RAB3GAP1, RHOV, SATB1,
SKIC2, SLC25A14, SPAG7, STAT5B, TBP, TFDP1, TIMP2, TMCO1, TMEM109, TMEM97, TNFRSF21, TSR3, USP14, UTP25, WASHC4, ZNF586
